Organism: Homo sapiens
Source: Harmonizome dataset LINCS L1000 CMAP Signatures of Differentially Expressed Genes for Small Molecules
Set type: small molecule perturbation
Association: gene-small molecule associations by differential expression of gene following small molecule perturbation
Measurement: gene expression by L1000 assay

Increased expression (55):
1060P11.3, A2M, AKR1C3, ALDH1A1, ALDH3A1, BSG, CA2, CCL5, CD74, CDK14, CHN1, CKB, CLPTM1, COL15A1, COL5A1, COPA, CST7, CXCL10, CXCL9, CYB561, EPAS1, EPHX1, EZR, G6PD, GABRE,
GCLC, GPATCH8, HLA-DQA1, HSPG2, IGFBP2, ITGA6, KDELR1, KRT13, LAMP1, MARCHF6, MSMB, NR2F1, NUCB1, PBX1, PLD3, PLEC, SCD, SCGB2A1, SLC16A3, SLC6A8, SLC7A11, SOX11, STAB1, TFEC, TGFB1,
TGFBR2, TGM2, TLN1, UPK1B, VEGFA

Decreased expression (37):
ADAMTS1, ATP8B1, BACE2, CELF2, CFLAR, CHSY1, CLTB, COL14A1, COMMD8, CXCL12, CXCL14, CXCL8, DCT, DPEP1, EPHA3, FRZB, GSTM3, HEBP1, HOXC6, ICAM2, LRRFIP1, MATN2, MGP, MT1E, MT1G,
MT1M, MT1X, NPY1R, NTRK2, RIOX2, RPP25, SPINK1, SYBU, TMEM45A, TXNDC9, TYRP1, ZNF721

Gene set: BRD-K09778810_FGIN-1-27_HA1E_24.0_h_10.0_um
